Organism: Homo sapiens
Source: Enrichr library LINCS L1000 Chem Pert
Set type: genes differentially expressed after treatment with a drug or compound
Resource: https://clue.io/

Up-regulated or higher (215):
CRY2, FOXL1, ICA1, PLS1, ETV2, BHLHE40, UBQLN2, CREB1, CST6, CEP85, CEP72, ASRGL1, COPZ2, FAIM, DNMT3L, AKR1C2, ECH1, CGGBP1, CPD, APC2, ATP2C1, MVB12B, DYNLT1, ESR1, CDH15,
AP3D1, FAM135A, CNPPD1, CLU, CACNG5, ZWILCH, HEY1, MPIG6B, PLEC, CETN1, GATA1, AMACR, TANK, CEP68, GTF2F1, CDHR1, FOXRED2, IFT122, BNC2, PAX4, AK2, APEH, ALDH1L1, PLCE1, RAP1GAP,
TRIM13, RNASET2, AASS, ADH5, ABCA6, ADCY2, HGD, LOXL1, FOXG1, DTL, CFH, HSPH1, COLGALT2, ZWINT, ARHGEF3, APOE, ARHGAP22, BIRC2, ABCA1, CEP76, RTCB, SLC27A3, ARHGAP19, CCDC144A, RENBP,
SH3BP5, DLEC1, MBNL1, COX16, GTF2H3, EDEM3, CD55, PKP3, PAPOLB, GPC1, SLC25A13, EXPH5, AKT1, NOX4, ABCA4, TCP11L1, CRTC3, ZC3H7B, CALU, FERRY3, CCR9, ADH1B, ENSA, STIMATE, ACVR1,
CNTN1, PMM2, CAV2, PKLR, CTRB2, DICER1, GSG1, HNF4G, MIA2, COL1A1, OAT, CHRNA9, LMO4, PRY, KRT31, NKAPD1, CAPG, MAU2, FAM13B, VWA7, MPC2, RBMS1, ADAM11, NOP14-AS1, SMC1A,
CROCC, FOXF1, CLDN7, DCAF11, DCAF10, GADD45B, BRAP, ABCA5, C19orf53, CYLD, HLTF, FBL, PDGFRL, IL16, ENDOU, SLC2A6, ADRA1A, HOMER2, AMDHD2, PSMB8, ATP11B, CNKSR1, SPACA9, HLF, SIRT3,
JPT2, CAPRIN1, PRKAG2, FBXL12, CCDC106, ASMTL, PTK2B, KHDRBS3, CCL25, HIGD1B, CACNG4, EIF3M, BAP1, CAV1, ITGA5, H2BC21, HEBP1, F11R, EDDM3B, BATF, ATP2B1, EPOR, CTSS, CELF3, HSD17B11,
C11ORF48, ATRX, GNL3L, GABRB3, CDKN2D, CBLL1, GRN, MAIP1, ANP32A, SYNGR3, ADSL, FLJ42627, CNPY2, ERLIN1, MBNL2, C11orf71, UNC93B1, ABCF2, ACTG1, TLCD3A, ERAL1, CRCP, DPM2, ARID5B, KCNJ3,
ASCC1, CDC42EP1, PRCP, CHD1L, HDGFL3, ITGA6, GATD3, CEP135, ADCYAP1, CAMTA1, APBB2, GHR, CD300A, KATNA1, GCFC2

Down-regulated or lower (233):
ANKLE2 ANXA2 CHIC2 ADAM5 TBC1D16 ANAPC5 EIF4G1 CETP FRAT2 CDC42EP3 CAPN2 GABRA5 DLX4 EGFR CD47 TJP1 H2AC6 CYP3A43 ALDOA DUSP3 LINC01565 CLDN9 CACNG1 AP4S1 LRRC41
AASDHPPT DCAKD CD207 DAXX EFNA4 GABPB1 FOLH1 CES3 GUCA2B OXCT1 GFI1B PTPN21 CDC14A IKBKB DYRK4 ATF7IP SACK1E GABRR2 KIFBP MYL9 CD6 CHKA GMPR2 CRYBB1 AANAT
KYAT3 CHRNA4 CD3G PVR CD86 CTNNA1 RALB COPS8 AGGF1 CDH18 CDKL5 PAFAH1B3 FLAD1 ZDHHC6 COA1 TAX1BP1 ACTR5 ARL6IP4 CACNG2 FUBP1 RAB27A MACF1 GUCY1A2 ADAM3A BAD
HPGDS DBP APAF1 GK LSR RPL39L PHGDH CMPK1 PLCB3 WASF3 ARMC8 TFDP1 CDC25A GPX7 PTK2 ATP5MJ GNB3 FGFR2 ANKRD13C-DT PIP4K2B FUT2 CMA1 ACTB GPR161 CDHR5
SRC CRB1 FCGRT DBN1 ARHGEF40 COL5A1 HNRNPC H2AC8 BCL6 GTF2A1 GPATCH3 POP4 ZC2HC1C GRK3 NRSN2 CPNE3 ARHGEF10 ATP9A IL1R1 ABHD2 FZD9 RIOX1 ADGRE3 CENPA GNPAT
DNAJB5 TRAPPC6A CDC123 AHCYL2 C2CD2 GABBR1 CLEC1B CASP10 CAPRIN1 ATP2A3 H2BC5 ACTA1 IKBKE CD84 CDC16 FGF18 ACKR4 PTPRC MBTPS1 CRK ZNF862 H2AZ2 PAICS MSH6 PPP1R13B
FERMT2 APPBP2 SHLD2 ARSB BTN3A1 ANKRD36BP2 FAM120A ASB1 NR2F6 KIAA0753 ALAD RPN1 ALDOC NRTN GPLD1 ALDH9A1 FBRS MNAT1 ASTN1 TIMM17B SOCS5 ANKRD27 GRIN1 EFCAB14 TRAM2
DEGS1 CAPNS1 TOR1A SATB1 GABRG2 ADI1 FYN COL4A6 ANKHD1 CLEC5A STAT5B ATN1 ANKRD2 ASMT GNAS AMH ANKRD12 GATA3 CHST3 PSME2 BCAP29 PRKACA BCAR3 ARHGDIB AFF1
CTSE ATP6V1D ANXA3 CNIH1 ERG28 AMD1 ZMYM2 ELMO1 EED CYP1A1 ADCY1 FCAR ANXA5 ACTR3 BABAM2 ARAP3 CRISP3 NR2E3 FBXW4P1 GPR25 C22orf31 ASB8 GAS7 FLJ11292 ARL1
AAGAB CD4 CNOT4 GPD2 H3-3B TGFBR2 ATP8B4 RAB31

Set: CPC010 MCF7 24H-BRD-K78385490-10.0
